Organism: Homo sapiens
Source: Enrichr library LINCS L1000 Chem Pert
Set type: genes differentially expressed after treatment with a drug or compound
Resource: https://clue.io/

Up-regulated or higher (58):
SH3BP5 FOXF1 PTK2B CACNG4 SYK GCAT PMEPA1 INPP5D RAC2 AKIRIN2-AS1 ERLIN1 RAB3GAP2 FMO2 CDHR1 NCR3 MARCKS DR1 NBR1 PKP3 CLN8 ENDOU AKR1A1 MEIS3P1 CACNG5 BHLHE40
ATRX ABI2 MIS18A ITGB4 HDC ARHGEF4 XPNPEP2 GPR22 RBM6 COMMD8 BLVRB NPAT AURKA CAPG ATP11B CCR9 APMAP MTMR7 MAPKBP1 FAIM CLDN7 APOC1 INF2 MAP2K2 AKR1B1
EMG1 ATP5F1D AKR1C1 SYNGR3 MT1G DBH ASMTL AKT3

Down-regulated or lower (28):
APRT ARMH3 ASF1A CD6 CD7 CSGALNACT2 CXCL2 CYP1A1 DSP EFCAB14 ELK4 ERAP1 EZR FBLN2 FGA FNDC3A FXR1 GAR1 H2BC8 IGHM IGSF3 NR1H2 P4HA2 PPP1CA PYGL
SUGCT WASF3 WIPF2

Set: CPC006 MCF7 24H-ursolic acid-70.07
